LJP005 HT29 24H-NVP-BEZ235-0.37
Homo sapiens, Enrichr library LINCS L1000 Chem Pert

Set type: genes differentially expressed after treatment with a drug or compound
Resource: https://clue.io/

Up-regulated or higher (132):
ABCA1, ABCC3, ABCG1, ACSL5, ADGRF5, ADIRF, ALDH5A1, AMIGO2, ANXA4, ARMCX2, ASAH1, ASS1, ATP9A, AZGP1, BEX4, BHLHE41, CAMK2N1, CAMLG, CCNG2, CD55, CFB, CHI3L1, CIB1, CLIC5, COX7A1,
CSGALNACT1, CTSA, CYFIP2, CYP4B1, DAB2, DDAH2, DENND2D, DEPP1, DES, DOCK9, DUSP6, EDN1, EFNA1, EPS8, ERBB3, F13A1, FOXO4, GATAD1, GNA15, GRB7, GSDMB, GSN, GULP1, H2AC25, HBP1,
HLA-E, HNMT, HTATIP2, IDS, IGBP1, IMPDH2, IRS2, ITGB4, KDM3A, KLHL24, LEPR, LEPROT, LETMD1, LGALS3, LGALS8, LIMCH1, LXN, MAF, MAFF, MAGED2, MAN1A1, MBNL2, MET, MGLL, MSLN,
MTMR11, MTSS1, MVP, MXI1, MXRA7, NDRG1, NT5E, OPTN, ORAI3, P2RX4, PHYH, PIK3IP1, PLCB1, PLEKHA5, POLD4, PPP1R16B, PROM1, PRUNE2, PSMB8, PTN, QARS, QPCT, RAB13, RAP1GAP, RARRES1,
RBM34, RGCC, RNASET2, RPS4Y1, RPS6KA2, S100P, SAT1, SEL1L3, SERPINB1, SERPINB6, SLC1A1, SLC25A6, SLC38A2, SPON1, SPRY1, ST6GALNAC2, TBX3, TMC5, TMPRSS2, TMPRSS3, TPM2, TPP1, TRIM2, TXNIP, VAT1,
VDAC1, VEGFA, VNN1, WDR45, WIPI1, YPEL5, ZC2HC1A

Down-regulated or lower (124):
- ABCC5 (ATP binding cassette subfamily C member 5)
- ANP32E (acidic nuclear phosphoprotein 32 family member E)
- ASF1A (anti-silencing function 1A histone chaperone)
- ASF1B (anti-silencing function 1B histone chaperone)
- ATF5 (activating transcription factor 5)
- ATG3 (autophagy related 3)
- AURKA (aurora kinase A)
- AURKB (aurora kinase B)
- BARD1 (BRCA1 associated RING domain 1)
- BIRC5 (baculoviral IAP repeat containing 5)
- BUB1 (BUB1 mitotic checkpoint serine/threonine kinase)
- CBX1 (chromobox 1)
- CCL19 (C-C motif chemokine ligand 19)
- CCNA2 (cyclin A2)
- CCNF (cyclin F)
- CDC20 (cell division cycle 20)
- CDC25A (cell division cycle 25A)
- CDC42 (cell division cycle 42)
- CDC6 (cell division cycle 6)
- CDCA3 (cell division cycle associated 3)
- CDCA4 (cell division cycle associated 4)
- CDCA8 (cell division cycle associated 8)
- CDK1 (cyclin dependent kinase 1)
- CDKN3 (cyclin dependent kinase inhibitor 3)
- CENPA (centromere protein A)
- CENPU (centromere protein U)
- CHEK1 (checkpoint kinase 1)
- CHEK2 (checkpoint kinase 2)
- CKS1B (CDC28 protein kinase regulatory subunit 1B)
- CKS2 (CDC28 protein kinase regulatory subunit 2)
- COL5A1 (collagen type V alpha 1 chain)
- COTL1 (coactosin like F-actin binding protein 1)
- CPVL (carboxypeptidase vitellogenic like)
- DBF4 (DBF4-CDC7 kinase regulatory subunit)
- DIO2 (iodothyronine deiodinase 2)
- DKK1 (dickkopf Wnt signaling pathway inhibitor 1)
- DLGAP5 (DLG associated protein 5)
- DTL (denticleless E3 ubiquitin protein ligase adapter)
- EREG (epiregulin)
- ESPL1 (extra spindle pole bodies like 1, separase)
- EZH2 (enhancer of zeste 2 polycomb repressive complex 2 subunit)
- FABP5 (fatty acid binding protein 5)
- FEN1 (flap structure-specific endonuclease 1)
- FGL2 (fibrinogen like 2)
- FOSL1 (FOS like 1, AP-1 transcription factor subunit)
- FOXM1 (forkhead box M1)
- GCH1 (GTP cyclohydrolase 1)
- GINS1 (GINS complex subunit 1)
- GINS2 (GINS complex subunit 2)
- GPRC5A (G protein-coupled receptor class C group 5 member A)
- GTSE1 (G2 and S-phase expressed 1)
- H2AX (H2A.X variant histone)
- HIGD1A (HIG1 hypoxia inducible domain family member 1A)
- HMGB2 (high mobility group box 2)
- HMGCS1 (3-hydroxy-3-methylglutaryl-CoA synthase 1)
- HNRNPM (heterogeneous nuclear ribonucleoprotein M)
- HPRT1 (hypoxanthine phosphoribosyltransferase 1)
- HSPA8 (heat shock protein family A (Hsp70) member 8)
- IGKC (immunoglobulin kappa constant)
- ITGB1BP1 (integrin subunit beta 1 binding protein 1)
- JPT1 (Jupiter microtubule associated homolog 1)
- KIF18B (kinesin family member 18B)
- KPNA2 (karyopherin subunit alpha 2)
- LBR (lamin B receptor)
- LIG1 (DNA ligase 1)
- LMNB1 (lamin B1)
- LMNB2 (lamin B2)
- LSM3 (LSM3 homolog, U6 small nuclear RNA and mRNA degradation associated)
- LTF (lactotransferrin)
- MAL (mal, T cell differentiation protein (MAL blood group))
- MCM10 (minichromosome maintenance 10 replication initiation factor)
- MCM3 (minichromosome maintenance complex component 3)
- MCM4 (minichromosome maintenance complex component 4)
- MCM5 (minichromosome maintenance complex component 5)
- MKI67 (marker of proliferation Ki-67)
- MPZL1 (myelin protein zero like 1)
- MYBL2 (MYB proto-oncogene like 2)
- MYCBP (MYC binding protein)
- NAT1 (N-acetyltransferase 1)
- NCAPG (non-SMC condensin I complex subunit G)
- NOTCH2 (notch receptor 2)
- ORC6 (origin recognition complex subunit 6)
- PAICS (phosphoribosylaminoimidazole carboxylase and phosphoribosylaminoimidazolesuccinocarboxamide synthase)
- PARP2 (poly(ADP-ribose) polymerase 2)
- PBK (PDZ binding kinase)
- PGAM1 (phosphoglycerate mutase 1)
- PHGDH (phosphoglycerate dehydrogenase)
- PITX1 (paired like homeodomain 1)
- PLK1 (polo like kinase 1)
- POLA2 (DNA polymerase alpha 2, accessory subunit)
- POLR3K (RNA polymerase III subunit K)
- PPAT (phosphoribosyl pyrophosphate amidotransferase)
- PRC1 (protein regulator of cytokinesis 1)
- PRPS1 (phosphoribosyl pyrophosphate synthetase 1)
- PSPH (phosphoserine phosphatase)
- PTTG1 (PTTG1 regulator of sister chromatid separation, securin)
- RAB5IF (RAB5 interacting factor)
- RANBP1 (RAN binding protein 1)
- RBM14 (RNA binding motif protein 14)
- RFC3 (replication factor C subunit 3)
- RPA3 (replication protein A3)
- RRM2 (ribonucleotide reductase regulatory subunit M2)
- SHCBP1 (SHC binding and spindle associated 1)
- SIVA1 (SIVA1 apoptosis inducing factor)
- SMC4 (structural maintenance of chromosomes 4)
- SNRNP25 (small nuclear ribonucleoprotein U11/U12 subunit 25)
- SPC25 (SPC25 component of NDC80 kinetochore complex)
- SPDL1 (spindle apparatus coiled-coil protein 1)
- SPINK5 (serine peptidase inhibitor Kazal type 5)
- SRM (spermidine synthase)
- SRSF3 (serine and arginine rich splicing factor 3)
- SUV39H1 (SUV39H1 histone lysine methyltransferase)
- TACC3 (transforming acidic coiled-coil containing protein 3)
- TIAM1 (TIAM Rac1 associated GEF 1)
- TIPIN (TIMELESS interacting protein)
- TMEM97 (transmembrane protein 97)
- TMPO (thymopoietin)
- TOP2A (DNA topoisomerase II alpha)
- TPX2 (TPX2 microtubule nucleation factor)
- TRA2B (transformer 2 beta homolog)
- UBE2C (ubiquitin conjugating enzyme E2 C)
- VRK1 (VRK serine/threonine kinase 1)
- YKT6 (YKT6 vesicular SNARE protein)
- ZWINT (ZW10 interacting kinetochore protein)
